Dapagliflozin ((2S)-1,2-propanediol, hydrate)_LS 180
Homo sapiens, Harmonizome dataset Tahoe Therapeutics Tahoe 100M Perturbation Atlas

Dapagliflozin ((2S)-1,2-propanediol, hydrate) perturbation in LS 180 cell line (Tahoe Therapeutics)

Set type: drug perturbation
Association: gene-drug perturbation associations by differential expression of gene following drug perturbation
Measurement: gene expression by RNA-seq

Increased expression (100):
HSP90B1 HSPA5 TIPARP EREG TXNIP MUC6 RNF145 PCBP2 GPRC5A EEF2 PPARG MED13L CALR LPP RREB1 TNFRSF10B PIGR RPS18 ANKRD11 RPL3 KRT8 TANC1 TPM4 FTH1 WAC
CTNNA1 KRT18 HSP90AB1 PTBP3 NPM1 EZR FNBP1L SLC35A3 PTMA CTBP2 TFG VEGFA SREBF2 PICALM YWHAZ PDIA6 ABHD17C VDR EHF MDM2 CD46 KDM6A PDIA4 CCNL1 TNS4
ANXA11 TPM3 XPO1 MYH9 ARHGEF10L SERPINE2 MYO5B ITGB4 FNDC3B SETD5 TJP2 RPS12 ENO1 CUL3 ITGB1 HIF1A TBL1XR1 IBTK KLF3 RBM39 GFPT1 ADAM17 H2AC6 PLAUR FLNB
ESRP1 DNM2 HYOU1 FAT1 FOSL1 ABHD2 HERPUD1 PLEC AFDN PUM1 B2M CEACAM5 ZNF148 APP UBE2D3 CNOT1 COPA GAN EIF4G2 HSPA9 CYP1A1 CSDE1 NCOR2 S100A6 SEL1L

Decreased expression (100):
GAPDH, SLC12A2, NPSR1, CD55, TMSB10, MYO1E, TPT1, GBE1, CADPS, GMDS, GPHN, ANTXR2, RPLP1, PTPRK, PITPNC1, ITPR2, POF1B, KDM4C, ATP1B1, TAS2R14, PTPRB, CD44, RPL35A, SLCO1B3-SLCO1B7, PATJ,
MUC13, LOC112694756, NALF1, ACTG1, SLC38A2, GREB1L, PPP3CA, RPS6, ZC3HAV1, ANXA1, PRG2, RPL34, PRELID2, ATXN1, BACE2, ZBTB20, EHBP1, IMMP2L, LOC102724023, SBF2, ARFGEF3, SVIL, SMYD3, AFF1, VCL,
GDF15, LAMA4, H1-0, MYO1D, RPS8, RPL8, SLC35F3, SNTB1, RPLP2, HERC4, RPS19, SLCO1B3, RNF217, TBC1D22A, EXPH5, ANK3, FRMD5, ANKRD17, RPL32, ANKRD12, RRBP1, ASH1L, RPS24, TTC17, PTPRR,
MBD5, RND3, S100A10, EMP1, MGAT5, TMTC2, TBCA, ARF1, SAMD4A, DENND1A, AGR2, KIAA1217, RPS20, STK17A, PDE4D, EPHB2, AEBP2, HMGB1, MAML3, RIN2, KLF5, CUX1, PALLD, MYCBP2, NBEAL1
